NLRP7
Homo sapiens, Harmonizome dataset LINCS L1000 CMAP CRISPR Knockout Consensus Signatures

NLR family, pyrin domain containing 7. This gene encodes a member of the NACHT, leucine rich repeat, and PYD containing (NLRP) protein family. It has an N-terminal pyrin domain, followed by a NACHT domain, a NACHT-associated domain (NAD), and a C-terminal leucine-rich repeat (LRR) region. NLRP proteins are implicated in the activation of proinflammatory caspases through multiprotein complexes called inflammasomes. This gene may act as a feedback regulator of caspase-1-dependent interleukin 1-beta secretion. Alternative splicing results in multiple transcript variants encoding different isoforms. [provided by RefSeq, Jul 2008] (NCBI Entrez Gene Database, 199713)

Link: https://ncbi.nlm.nih.gov/gene/199713
Set type: gene perturbation
Association: gene-gene associations by differential expression of gene A following perturbation of gene B
Measurement: gene expression by L1000 assay

Increased expression (249):
HTRA1, TPSAB1, IPO13, CA12, FTH1, CTSD, ANPEP, BASP1, GADD45A, SUPV3L1, GJA1, JCHAIN, GAS6, LCN2, ARPC4, PRG2, GMPR, CRYM, TSPAN4, PTK2B, DHCR24, ABCC4, ANXA4, MICAL2, SDC1,
COMP, PFKM, DNAJA3, VCAM1, FST, KRT14, DDAH1, ADIRF, DIPK1A, SCGB1D2, MAD1L1, RHOD, TUBA4A, KIAA0930, FXYD2, CTBP2, NT5E, TXLNA, UROD, NXN, SLC3A1, TECR, PPP1R3C, CYP27B1, SDC4,
MT1G, MPC2, MLPH, INTS1, TES, ZNF395, ZBTB18, VEGFC, SLC25A14, KLK5, CXCL9, LRRC15, PRKCI, DEFA4, TIMM22, TM4SF4, NVL, PPP3CA, SLC7A1, EXOSC4, SH3BP4, RANGAP1, DCXR, MIOS, SPRED2,
GPX1, TSPO, RAB13, MOK, STC2, BICC1, SPINK1, UROS, YARS1, DDN, TM7SF2, PCYT2, ARG1, ARHGAP22, AMDHD2, GLUD1, TPST2, DPP4, EHD2, VTCN1, TNNT1, JAG2, SLC7A8, BCL2L1, LMNA,
LDOC1, ODC1, NOTCH1, SLC4A2, KIF13B, ACAN, SMYD3, BCAT2, TRIM8, INHBB, SRGN, TBC1D16, NXF3, MET, SCGB2A1, DSP, MED16, CLTB, PLXNB2, SLC38A1, GBA1LP, SKIC2, UBE2L6, PLEC, TGFB1,
PIK3CA, TNFRSF14, ECI2, DEGS1, TMPRSS4, SEMA3C, FSCN1, TST, FASN, CLGN, NCDN, PF4, ERCC1, AKR1C3, GPX4, CACNA1A, TXNDC9, ATG2A, MACROD1, PHGDH, GRWD1, SIGLEC15, CAPN1, NDUFV1, RASSF7,
TCIRG1, HMGA1, GBE1, MT1E, PEPD, FOXK2, PDGFC, PDCD4, AKR7A2, GCAT, RTN3, GALNT1, IL1R1, CD320, RCAN3, OSBPL3, DGKZ, PKP4, POLR2L, BPI, MINK1, LTBP2, CPTP, TNK2, PLEKHM1,
P4HTM, TAX1BP3, AP2S1, NINJ2, NOSIP, VEGFB, CBS, FKBP9, IL7R, MRPL11, LRP3, SCUBE2, SLC66A2, PLAAT3, RGS14, COA3, NNMT, IFI6, AOC1, NEO1, CFB, PDLIM4, PENK, CLCN7, DPEP1,
ATP6V0A1, CDC42EP3, PLK1, PALM, CPSF4, PPP1R7, ZMIZ2, SMG7, VAC14, SLC20A1, P4HA1, TRAPPC6A, CEACAM8, VAV3, ELN, DCAF15, LRFN4, BIK, PITX3, DVL1, PYCARD, CCDC92, SCO2, FAAP100, SARS1,
RRP9, RIPK4, PLAAT4, ERI2, DNALI1, PTMS, UCHL1, CUTA, FOLR3, UCHL3, PPP6R2, ACSL4, CENPT, MINPP1, WNT5B, GPNMB, SNAI2, MDK, QSOX1, SFN, TOB1, IDO1, DUSP7, NBAS

Decreased expression (250):
SSBP2, MGP, FABP7, ITM2A, SELENOP, PCSK1, PBX1, GPM6B, S100P, GNAS, ARHGDIB, IKBKE, CD99, FGF13, NRN1, A2M, EGR2, CEACAM5, ANOS1, SRSF1, ALDH1A2, PEG3, FHL1, CHGB, MEN1,
TMEM100, GPM6A, RBMS1, AKR1B10, BMP4, S100B, CXCL8, XIC, NES, HACD3, IFI16, PTPRZ1, DLST, CDH3, RGS5, NRCAM, CD14, OLFM1, GAP43, CHI3L2, GALNT12, EDNRB, DCHS1, MAGEA12, RHOBTB3,
EDN3, RAD23B, PRNP, SOX11, SCAMP1, NELL2, ABCG2, ALDH5A1, MSX1, CNR1, ASAP1, HOPX, NLGN4X, ARL6IP5, SOBP, COL9A3, TMEM255A, CX3CR1, SORL1, DHRS2, MPPED2, HSP90AA1, ACTG2, TENT5A, CSRP3,
SERPINB4, ALDH1A3, CANX, SERPINB9, NID1, GUSBP3, MYO5C, CPE, ADGRG2, S100A7, SRSF5, PDE8B, SNHG14, DMD, STON1, GPC3, COL15A1, UQCRC2, RHOA, GASK1B, ATP1A2, HHEX, GTF2H2B, MMP12, PDE3B,
COPA, LAMA4, UBXN7, SPARCL1, CACNB2, RET, SLC35G2, TAF9B, ABHD17B, PDE4B, LMO3, SPRR3, PLP1, SNX10, TNFAIP3, CXADR, CADM1, RARRES1, ABLIM1, HSPD1, NPIPB3, ACTA1, PTCH1, PDIA3, KRT13,
ID4, U2AF1, PCDH9, LY6D, BMP7, RCBTB2, CCL14, LCK, GNA13, LGALS13, MAGI2, LEF1, PDZD2, ZNF207, GABRE, ACKR3, DIXDC1, TMEM230, CHRDL1, SCD5, ACTB, PRDX2, SORBS1, ZNF652, CES1,
NTRK2, TRIM9, FZD3, PTHLH, TCTA, PRKCB, SPARC, EPB41L3, FRY, CEACAM6, KLF6, CYP1A1, CLCA4, PLN, TUBB2A, PELI2, DHFR, RHOH, GBP2, VLDLR, HIPK3, FCGBP, TSPAN31, MEG3, ZMYND11,
SLC2A3, PODXL, CD53, GALNT7, PTPRN2, MCAM, B4GALT6, RNF125, DAZAP2, TARBP1, FMO2, DKK2, SRP72, ADAM22, ARHGEF6, EXOC5, SYNGR3, SYNM, NPM1, GNA14, GRIA2, GLIPR1, LYZ, C7, RDX,
RBM34, ACTC1, TLR4, TCIM, MLLT10, GLUL, GPR37, NEBL, SDC2, TSPAN6, FGFR1, SRPX2, CPVL, RAN, SET, SAMD4A, TNNC1, TNFSF10, CCNA2, ID2, CAPRIN1, QKI, TFDP1, PNMA8A, RNFT1,
MCL1, LPP, BCL6, TRMT2B, NAP1L2, DCLK1, SELL, PCSK5, HSP90B1, PCP4, CD163, FN1, TACSTD2, HACD1, B2M, EPAS1, SDHD, ALDH1A1, MAPRE2, CTSC, ETS1, TRIM36, CALCA, DSTN, HEY1
